# Belumosudil (mesylate)_COLO 205

Organism: Homo sapiens
Source: Harmonizome dataset Tahoe Therapeutics Tahoe 100M Perturbation Atlas
Set type: drug perturbation
Association: gene-drug perturbation associations by differential expression of gene following drug perturbation
Measurement: gene expression by RNA-seq

Belumosudil (mesylate) perturbation in COLO 205 cell line (Tahoe Therapeutics)

Increased expression (100):
INTS6, DNAJC15, SMAD3, LMO7, LRCH1, CYP3A5, HCN1, SPTBN1, DSCAM, ZSWIM6, AKAP13, MGAT5, PLSCR2, SIPA1L2, EFNB2, BCLAF1, MCU, GULP1, FNIP1, VCL, MACC1, ERN1, SLC2A1, YAP1, PDZD8,
MAP7, GMDS, HIVEP2, NFAT5, HKDC1, NABP1, ARHGAP26, FNIP2, HSP90AA1, HSPH1, MCTP1, TOX3, TNFRSF21, MYO1E, FOSB, DUSP10, SHB, DCBLD2, LARP4B, DIP2B, CATSPERB, DNAJC3, HOMER1, DPP4, SLK,
EREG, ANKRD10, SIK3, NEDD4L, TRIM2, MED13, ELOF1, FBXO39, GLS2, TRIB1, ZBTB43, ARHGEF12, ATXN1, ZNF292, ACSL5, UBAP2, RFFL, TBC1D22A, ZEB1, UBAP1, CNOT1, PACSIN2, PPARGC1A, PUM1, TLE4,
RUNX1, TMEM65, B4GALT5, CUL3, SUSD1, PRAG1, KYNU, DST, SEPTIN9, GLRX3, GK, PRSS22, PEAK1, PHLDA1, SON, ARHGAP32, RFX3, SPTAN1, PLEKHM1, VMP1, C3orf52, HNRNPC, SPAG9, ITGA2, USP9X

Decreased expression (100):
B2M TPT1 ZMYND8 HLA-B EPSTI1 GAPDH PTMA LCN2 STAT1 IFI6 PARP14 LYZ IGFBP3 SQSTM1 MT2A GFPT1 SLC38A1 EIF1 HSP90B1 XAF1 TMSB10 SCD NT5C3A PARP4 HLA-E
NDRG1 IFIT3 RPL35A GCLC FTH1 TXNIP ACTG1 IFI27 PLA2G2A NPSR1 HLA-C PGK1 EIF2AK2 BTBD9 RPL7L1 TPM4 HLA-A C6orf132 GCC2 FTL RIGI MX2 EPCAM HSPA5 LOC112694756
MX1 ABCA1 CANX STS RNF213 SPATS2L SNTB1 ANXA4 MUC20 PTGR1 NCOA7 EGR1 SSH2 PDIA3 S100A6 PKM KRT19 ITGA6 RPL34 S100P RHOBTB3 SLC7A1 JUN P4HB ERO1A
APOL1 RRBP1 CDC42BPA ELF3 IFITM3 STAT3 KPNB1 ABLIM1 ISG15 CMPK1 ABCC3 RPL37A SP100 LOC102724023 ENO1 RPL31 RABGAP1L RAB6A SDCBP2 EPB41L1 ZNFX1 TXNRD1 RPS12 YWHAZ NPEPPS
